# CFAP119

Organism: Homo sapiens
Source: Harmonizome dataset CM4AI KOLF21J CRISPRi Gene Perturbation Atlas
Set type: gene perturbation
Association: gene-gene perturbation associations by differential expression of gene A following perturbation of gene B
Measurement: gene expression by RNA-seq

cilia and flagella associated protein 119 (NCBI Entrez Gene Database, 90835)

Increased expression (297):
ALK, IQCJ, ZBTB49, SLC25A45, FCGBP, DUSP10, CDKN2D, GJB5, AIFM3, KCNJ9, MBD3L1, SLC22A13, CACNA1I, COL8A1, NFAM1, PEAR1, RUNDC3B, SLC6A1, AKR7L, RAB9B, OR8A1, CELF3, TNFRSF6B, FABP1, PGAM2,
MAGEA4, ADAMTS15, PDYN, PCDHB9, DGAT2L6, USP27X, OPRL1, LBP, ATOH7, ADH6, MPZ, TRPC5OS, PRDM16, TMC3, REM2, SERTM1, UPP2, TP53INP2, RNASE1, BTBD16, DHRS2, EBI3, LRRC63, ABI3BP, KDM6B,
TGFB3, ARSA, FAM221B, ZNF799, GUCY2D, TDRD7, CD164L2, LCN12, KHDC3L, KCNE1, TTLL9, PLP2, F2, HIGD1C, INHBE, LOC114841035, SELE, ERVW-1, GBP6, RAX2, CLDN18, GIPR, LMNTD2, ACSL5, LY6K,
UGT2B4, LEKR1, SPMIP10, GDF7, ABHD15, NFIX, RIPOR1, DNAAF19, MAP3K4-AS1, TMT1B, LY6L, H4C13, JHY, CATSPERZ, ZFTRAF1, RTL5, JAML, PLAAT4, MYOCOS, EPOP, TTLL13, ALG10B, RGS22, PTPRB, SVEP1,
PCDHA7, RNASE4, IZUMO4, ZNF177, CPED1, FPR3, KLHL35, AKAP6, LOX, NDRG1, CFHR4, TMPRSS11D, C1orf87, ERVFRD-1, GJD2, PRRT4, MIP, INAFM1, C1orf167, C1orf162, OR2A12, MEX3B, ZIC1, CXCL17, TMEM236,
CATSPERD, GAPDHS, SPDYE18, COL7A1, GPR68, MBOAT4, FGR, GSC2, C22orf15, UTS2B, EBF2, FNDC1, SVOP, AKR1B15, BRDT, RNF19B, NCR3LG1, DCAF12L2, ACSM4, CSAD, KIFC2, BOLL, HSPB2, GDPD3, KPNA7,
ELN, TF, PKLR, NIM1K, MDGA1, JAK3, GOLGA6A, TEKT5, SYNPO, SLC6A17, NPHS2, BAHCC1, APOC4, CBX4, DRD3, KLF1, LRRK2, CCDC74B, ERICH5, TEX11, ERICH6, TRIM50, RAB40A, ZFP92, CERKL,
UBQLNL, KLK11, CXCR4, HSD17B8, CHAD, TTC22, FBXO15, CCDC70, MEPE, CEACAM20, BCL3, DQX1, MST1R, PADI6, ANPEP, ZNF396, POPDC2, TMEM132D, DEF6, CFH, LKAAEAR1, CLEC2L, SIDT1, DKK2, CCDC175,
GOLGA8R, SPATA16, GLRA1, CYP2D6, CACNA2D4, CD8B, BCAS1, OR4D1, SH2D1B, SEL1L2, PSORS1C1, IRF2BP1, LOXHD1, PTCRA, MYCBPAP, C11orf42, CYP3A43, B9D2, ABLIM3, MMP3, KMO, ADAP2, LIMS2, NBPF20, SH2D4A,
TTC38, SERTAD1, AGPAT3, EEF1G, BRSK1, NTNG2, PCDHB15, DDX24, RCN1, MTM1, NOVA2, PTDSS2, RRAS2, YARS2, UQCR11, TMPRSS6, NXT1, CREBRF, UGGT2, TAB1, MLF2, SNX13, MTA1, NUFIP2, CPSF1,
GPC3, ZNF205, RTN3, GALM, DPM2, EXTL3, ST3GAL2, TMEM106C, ISG15, AP2A2, LHFPL4, MYCBP, OAZ1, MAFB, CHST2, TAS2R20, FBLL1, ACTR1A, ACADS, NEMP2, FOXO4, ARMC7, HEBP1, NCAPH2, USP1,
DDX56, SRGAP1, BAG2, MARK4, ZFAND6, OCLN, ARHGAP45, TMEM259, PAICS, METTL3, PMPCA, DDX50, DUSP16, PBX3, SEC23B, MKI67, KIF1A, TTN, SS18L1, HNRNPA1, PCGF2, HNRNPA0

Decreased expression (132):
- IFI6 (interferon alpha inducible protein 6)
- PPP1R1C (protein phosphatase 1 regulatory inhibitor subunit 1C)
- RAB19 (RAB19, member RAS oncogene family)
- ITPKB (inositol-trisphosphate 3-kinase B)
- SPINK2 (serine peptidase inhibitor Kazal type 2)
- ZNF747 (zinc finger protein 747)
- C19orf73 (chromosome 19 open reading frame 73)
- CYP46A1 (cytochrome P450 family 46 subfamily A member 1)
- FOXL2 (forkhead box L2)
- ACHE (acetylcholinesterase (Yt blood group))
- RAB11FIP5 (RAB11 family interacting protein 5)
- BBS10 (Bardet-Biedl syndrome 10)
- GNPDA2 (glucosamine-6-phosphate deaminase 2)
- SHC2 (SHC adaptor protein 2)
- CRYGS (crystallin gamma S)
- TCL1B (TCL1 family AKT coactivator B)
- PARP12 (poly(ADP-ribose) polymerase family member 12)
- ZNF157 (zinc finger protein 157)
- CCT6B (chaperonin containing TCP1 subunit 6B)
- COLQ (collagen like tail subunit of asymmetric acetylcholinesterase)
- CYP26A1 (cytochrome P450 family 26 subfamily A member 1)
- SPON2 (spondin 2)
- CFAP58 (cilia and flagella associated protein 58)
- TSC22D3 (TSC22 domain family member 3)
- SUSD4 (sushi domain containing 4)
- WFDC13 (WAP four-disulfide core domain 13)
- TFCP2L1 (transcription factor CP2 like 1)
- SIRT2 (sirtuin 2)
- KLRB1 (killer cell lectin like receptor B1)
- ZFP3 (ZFP3 zinc finger protein)
- MAT1A (methionine adenosyltransferase 1A)
- SLC17A7 (solute carrier family 17 member 7)
- PDE11A (phosphodiesterase 11A)
- NKAIN2 (sodium/potassium transporting ATPase interacting 2)
- SVOPL (SVOP like)
- TSPAN16 (tetraspanin 16)
- ADAP1 (ArfGAP with dual PH domains 1)
- IRAG2 (inositol 1,4,5-triphosphate receptor associated 2)
- MINAR2 (membrane integral NOTCH2 associated receptor 2)
- FIZ1 (FLT3 interacting zinc finger 1)
- VSTM5 (V-set and transmembrane domain containing 5)
- SLC22A1 (solute carrier family 22 member 1)
- PTCH2 (patched 2)
- CIPC (CLOCK interacting pacemaker)
- FMNL1 (formin like 1)
- TUBA8 (tubulin alpha 8)
- PCDHGA6 (protocadherin gamma subfamily A, 6)
- BARX1 (BARX homeobox 1)
- RSPH10B (radial spoke head 10 homolog B)
- PNPLA7 (patatin like domain 7, lysophospholipase)
- ZNF546 (zinc finger protein 546)
- CCDC200 (coiled-coil domain containing 200)
- ALKBH2 (alkB homolog 2, alpha-ketoglutarate dependent dioxygenase)
- CHAC2 (ChaC glutathione specific gamma-glutamylcyclotransferase 2)
- HSPA12A (heat shock protein family A (Hsp70) member 12A)
- DLC1 (DLC1 Rho GTPase activating protein)
- ATF6 (activating transcription factor 6)
- ST8SIA1 (ST8 alpha-N-acetyl-neuraminide alpha-2,8-sialyltransferase 1)
- DLG2 (discs large MAGUK scaffold protein 2)
- STRA6 (signaling receptor and transporter of retinol STRA6)
- PER1 (period circadian regulator 1)
- DTNB (dystrobrevin beta)
- DOK3 (docking protein 3)
- MANSC1 (MANSC domain containing 1)
- KCNAB2 (potassium voltage-gated channel subfamily A regulatory beta subunit 2)
- ZNF585B (zinc finger protein 585B)
- NBPF15 (NBPF member 15)
- RABL2A (RAB, member of RAS oncogene family like 2A)
- TAFAZZIN (tafazzin, phospholipid-lysophospholipid transacylase)
- SLC15A3 (solute carrier family 15 member 3)
- BCL2L12 (BCL2 like 12)
- NBPF1 (NBPF member 1)
- GAS6 (growth arrest specific 6)
- ZNF670 (zinc finger protein 670)
- CBX3 (chromobox 3)
- UACA (uveal autoantigen with coiled-coil domains and ankyrin repeats)
- KIAA0825 (KIAA0825)
- ZFYVE9 (zinc finger FYVE-type containing 9)
- CD59 (CD59 molecule (CD59 blood group))
- AK2 (adenylate kinase 2)
- GNB5 (G protein subunit beta 5)
- CCDC30 (coiled-coil domain containing 30)
- LTBP3 (latent transforming growth factor beta binding protein 3)
- DOCK8 (dedicator of cytokinesis 8)
- CRIPTO3 (cripto, EGF-CFC family member 3)
- DECR2 (2,4-dienoyl-CoA reductase 2)
- DNAJB6 (DnaJ heat shock protein family (Hsp40) member B6)
- ENDOV (endonuclease V)
- PGPEP1 (pyroglutamyl-peptidase I)
- THAP6 (THAP domain containing 6)
- DDX21 (DExD-box helicase 21)
- MOB2 (MOB kinase activator 2)
- LDLRAD3 (low density lipoprotein receptor class A domain containing 3)
- SETDB1 (SET domain bifurcated histone lysine methyltransferase 1)
- ZDHHC2 (zDHHC palmitoyltransferase 2)
- WDR18 (WD repeat domain 18)
- USP30 (ubiquitin specific peptidase 30)
- ITGA5 (integrin subunit alpha 5)
- AKR1C3 (aldo-keto reductase family 1 member C3)
- FAM114A2 (family with sequence similarity 114 member A2)
- AQP11 (aquaporin 11)
- CTSK (cathepsin K)
- ZNF550 (zinc finger protein 550)
- SMARCD3 (SWI/SNF related BAF chromatin remodeling complex subunit D3)
- ZNF487 (zinc finger protein 487)
- CLDN19 (claudin 19)
- CCDC120 (coiled-coil domain containing 120)
- TUBB4A (tubulin beta 4A class IVa)
- HLA-DOA (major histocompatibility complex, class II, DO alpha)
- B9D1 (B9 domain containing 1)
- ATRIP (ATR interacting protein)
- ZNF461 (zinc finger protein 461)
- SMURF2 (SMAD specific E3 ubiquitin protein ligase 2)
- PAK4 (p21 (RAC1) activated kinase 4)
- PLAU (plasminogen activator, urokinase)
- FJX1 (four-jointed box kinase 1)
- LRRC47 (leucine rich repeat containing 47)
- GLB1 (galactosidase beta 1)
- TRAF5 (TNF receptor associated factor 5)
- GAK (cyclin G associated kinase)
- ZNF354A (zinc finger protein 354A)
- PIK3C3 (phosphatidylinositol 3-kinase catalytic subunit type 3)
- TMOD2 (tropomodulin 2)
- RCN3 (reticulocalbin 3)
- ARHGAP42 (Rho GTPase activating protein 42)
- NR6A1 (nuclear receptor subfamily 6 group A member 1)
- TBXAS1 (thromboxane A synthase 1)
- FXYD7 (FXYD domain containing ion transport regulator 7)
- SVIL (supervillin)
- PHLDB2 (pleckstrin homology like domain family B member 2)
- PPP1R37 (protein phosphatase 1 regulatory subunit 37)
- EEF2K (eukaryotic elongation factor 2 kinase)
